# Berbamine (dihydrochloride)_LOX-IMVI

Organism: Homo sapiens
Source: Harmonizome dataset Tahoe Therapeutics Tahoe 100M Perturbation Atlas
Set type: drug perturbation
Association: gene-drug perturbation associations by differential expression of gene following drug perturbation
Measurement: gene expression by RNA-seq

Berbamine (dihydrochloride) perturbation in LOX-IMVI cell line (Tahoe Therapeutics)

Increased expression (100):
- DTNA (dystrobrevin alpha)
- EFNA5 (ephrin A5)
- PLEC (plectin)
- FLNA (filamin A)
- PRKCE (protein kinase C epsilon)
- SAMD4A (sterile alpha motif domain containing 4A)
- TEAD1 (TEA domain transcription factor 1)
- LOC112694756 (uncharaterized LOC112694756)
- TRIO (trio Rho guanine nucleotide exchange factor)
- SRRM2 (serine/arginine repetitive matrix 2)
- RUNX1 (RUNX family transcription factor 1)
- EXT1 (exostosin glycosyltransferase 1)
- LSAMP (limbic system associated membrane protein)
- MGAT5 (alpha-1,6-mannosylglycoprotein 6-beta-N-acetylglucosaminyltransferase)
- PRKG1 (protein kinase cGMP-dependent 1)
- HIVEP2 (HIVEP zinc finger 2)
- LIMCH1 (LIM and calponin homology domains 1)
- PHACTR1 (phosphatase and actin regulator 1)
- PRRC2A (proline rich coiled-coil 2A)
- EEF2 (eukaryotic translation elongation factor 2)
- ZCCHC7 (zinc finger CCHC-type containing 7)
- MARCHF4 (membrane associated ring-CH-type finger 4)
- HNRNPH1 (heterogeneous nuclear ribonucleoprotein H1)
- FGFR1 (fibroblast growth factor receptor 1)
- PPFIA1 (PPFI scaffold protein A1)
- SLC8A1 (solute carrier family 8 member A1)
- ADAMTS6 (ADAM metallopeptidase with thrombospondin type 1 motif 6)
- INTS6 (integrator complex subunit 6)
- NBAS (NBAS subunit of NRZ tethering complex)
- BNIP3 (BCL2 interacting protein 3)
- YEATS2 (YEATS domain containing 2)
- SUPT3H (SPT3 homolog, SAGA and STAGA complex component)
- KDM3A (lysine demethylase 3A)
- KDM4B (lysine demethylase 4B)
- PPP1R15A (protein phosphatase 1 regulatory subunit 15A)
- HOOK2 (hook microtubule tethering protein 2)
- FMNL2 (formin like 2)
- WDR45B (WD repeat domain 45B)
- HSPA8 (heat shock protein family A (Hsp70) member 8)
- CTIF (cap binding complex dependent translation initiation factor)
- MSI2 (musashi RNA binding protein 2)
- ZNF638 (zinc finger protein 638)
- MYO10 (myosin X)
- AGO2 (argonaute RISC catalytic component 2)
- RPL3 (ribosomal protein L3)
- AEBP2 (AE binding protein 2)
- CFAP251 (cilia and flagella associated protein 251)
- MYH9 (myosin heavy chain 9)
- IGF2BP2 (insulin like growth factor 2 mRNA binding protein 2)
- FLNC (filamin C)
- EIF4H (eukaryotic translation initiation factor 4H)
- ADAM32 (ADAM metallopeptidase domain 32)
- CCDC200 (coiled-coil domain containing 200)
- RPTOR (regulatory associated protein of MTOR complex 1)
- PRELID2 (PRELI domain containing 2)
- SAFB2 (scaffold attachment factor B2)
- IRS2 (insulin receptor substrate 2)
- PPP6R3 (protein phosphatase 6 regulatory subunit 3)
- PFKP (phosphofructokinase, platelet)
- KLHL29 (kelch like family member 29)
- ARHGAP32 (Rho GTPase activating protein 32)
- ARHGEF10 (Rho guanine nucleotide exchange factor 10)
- PFKFB3 (6-phosphofructo-2-kinase/fructose-2,6-biphosphatase 3)
- CTBP2 (C-terminal binding protein 2)
- GRAMD1B (GRAM domain containing 1B)
- SLC6A6 (solute carrier family 6 member 6)
- FOXO3 (forkhead box O3)
- AFDN (afadin, adherens junction formation factor)
- SAMD3 (sterile alpha motif domain containing 3)
- OGT (O-linked N-acetylglucosamine (GlcNAc) transferase)
- TRIM44 (TRIM family member 44)
- DOCK1 (dedicator of cytokinesis 1)
- DGKI (diacylglycerol kinase iota)
- PBX3 (PBX homeobox 3)
- ITPR2 (inositol 1,4,5-trisphosphate receptor type 2)
- MAD1L1 (mitotic arrest deficient 1 like 1)
- AGAP1 (ArfGAP with GTPase domain, ankyrin repeat and PH domain 1)
- SDCCAG8 (SHH signaling and ciliogenesis regulator SDCCAG8)
- PDIA5 (protein disulfide isomerase family A member 5)
- NCOR2 (nuclear receptor corepressor 2)
- BACE2 (beta-secretase 2)
- NTM (neurotrimin)
- KDM4C (lysine demethylase 4C)
- KMT2D (lysine methyltransferase 2D)
- UBE3C (ubiquitin protein ligase E3C)
- CHD7 (chromodomain helicase DNA binding protein 7)
- GNPDA1 (glucosamine-6-phosphate deaminase 1)
- KMT2C (lysine methyltransferase 2C)
- RASA3 (RAS p21 protein activator 3)
- EPG5 (ectopic P-granules 5 autophagy tethering factor)
- TFRC (transferrin receptor)
- DENND1A (DENN domain containing 1A)
- EP400 (E1A binding protein p400)
- LRCH1 (leucine rich repeats and calponin homology domain containing 1)
- PFKFB4 (6-phosphofructo-2-kinase/fructose-2,6-biphosphatase 4)
- TIAM2 (TIAM Rac1 associated GEF 2)
- USP34 (ubiquitin specific peptidase 34)
- SND1 (staphylococcal nuclease and tudor domain containing 1)
- KCNMA1 (potassium calcium-activated channel subfamily M alpha 1)
- MPRIP (myosin phosphatase Rho interacting protein)

Decreased expression (100):
- GAPDH (glyceraldehyde-3-phosphate dehydrogenase)
- VIM (vimentin)
- AKAP12 (A-kinase anchoring protein 12)
- PABPC1 (poly(A) binding protein cytoplasmic 1)
- RPS6 (ribosomal protein S6)
- TMSB10 (thymosin beta 10)
- PTMA (prothymosin alpha)
- HSP90AA1 (heat shock protein 90 alpha family class A member 1)
- ALCAM (activated leukocyte cell adhesion molecule)
- RTN4 (reticulon 4)
- TPT1 (tumor protein, translationally-controlled 1)
- CD44 (CD44 molecule (IN blood group))
- CALM1 (calmodulin 1)
- RPLP0 (ribosomal protein lateral stalk subunit P0)
- PLEKHA5 (pleckstrin homology domain containing A5)
- HMGA1 (high mobility group AT-hook 1)
- VCL (vinculin)
- JMJD1C (jumonji domain containing 1C)
- MMP12 (matrix metallopeptidase 12)
- ACTG1 (actin gamma 1)
- YWHAZ (tyrosine 3-monooxygenase/tryptophan 5-monooxygenase activation protein zeta)
- FTL (ferritin light chain)
- NUCKS1 (nuclear casein kinase and cyclin dependent kinase substrate 1)
- TPM4 (tropomyosin 4)
- EGR1 (early growth response 1)
- ACTR2 (actin related protein 2)
- FNDC3B (fibronectin type III domain containing 3B)
- UGCG (UDP-glucose ceramide glucosyltransferase)
- HSP90AB1 (heat shock protein 90 alpha family class B member 1)
- TOP2A (DNA topoisomerase II alpha)
- LIMS1 (LIM zinc finger domain containing 1)
- MAP1B (microtubule associated protein 1B)
- RPS8 (ribosomal protein S8)
- ELL2 (elongation factor for RNA polymerase II 2)
- SMURF2 (SMAD specific E3 ubiquitin protein ligase 2)
- ENO1 (enolase 1)
- TM4SF1 (transmembrane 4 L six family member 1)
- PKM (pyruvate kinase M1/2)
- LDHA (lactate dehydrogenase A)
- RPS24 (ribosomal protein S24)
- YBX3 (Y-box binding protein 3)
- RAB7A (RAB7A, member RAS oncogene family)
- ANXA2 (annexin A2)
- ANKRD28 (ankyrin repeat domain 28)
- POTEF (POTE ankyrin domain family member F)
- RPS25 (ribosomal protein S25)
- FN1 (fibronectin 1)
- TNNC1 (troponin C1, slow skeletal and cardiac type)
- SERPINE1 (serpin family E member 1)
- ITGB1 (integrin subunit beta 1)
- RPS23 (ribosomal protein S23)
- TXNIP (thioredoxin interacting protein)
- AHNAK (AHNAK nucleoprotein)
- ABL2 (ABL proto-oncogene 2, non-receptor tyrosine kinase)
- MT2A (metallothionein 2A)
- RAD21 (RAD21 cohesin complex component)
- IFI16 (interferon gamma inducible protein 16)
- EIF1 (eukaryotic translation initiation factor 1)
- ERBIN (erbb2 interacting protein)
- EMP1 (epithelial membrane protein 1)
- RPL23 (ribosomal protein L23)
- KPNB1 (karyopherin subunit beta 1)
- PDE4D (phosphodiesterase 4D)
- PHLDA1 (pleckstrin homology like domain family A member 1)
- PFN1 (profilin 1)
- MDM2 (MDM2 proto-oncogene)
- SCD (stearoyl-CoA desaturase)
- RPL19 (ribosomal protein L19)
- RPL8 (ribosomal protein L8)
- ETS1 (ETS proto-oncogene 1, transcription factor)
- GPC6 (glypican 6)
- JUN (Jun proto-oncogene, AP-1 transcription factor subunit)
- RPS27A (ribosomal protein S27a)
- KLF6 (KLF transcription factor 6)
- STC1 (stanniocalcin 1)
- RPS13 (ribosomal protein S13)
- MAP3K20 (mitogen-activated protein kinase kinase kinase 20)
- PGK1 (phosphoglycerate kinase 1)
- RPL35A (ribosomal protein L35a)
- BTG1 (BTG anti-proliferation factor 1)
- TXNRD1 (thioredoxin reductase 1)
- NAP1L1 (nucleosome assembly protein 1 like 1)
- CDK17 (cyclin dependent kinase 17)
- NEDD4L (NEDD4 like E3 ubiquitin protein ligase)
- ZFP36L1 (ZFP36 like 1 zinc finger CCCH-type)
- FRMD6 (FERM domain containing 6)
- HAS2 (hyaluronan synthase 2)
- MARCKS (myristoylated alanine rich protein kinase C substrate)
- H1-0 (H1.0 linker histone)
- HSPD1 (heat shock protein family D (Hsp60) member 1)
- RPS19 (ribosomal protein S19)
- RPLP1 (ribosomal protein lateral stalk subunit P1)
- RPL12 (ribosomal protein L12)
- NAMPT (nicotinamide phosphoribosyltransferase)
- ARPC2 (actin related protein 2/3 complex subunit 2)
- PTBP3 (polypyrimidine tract binding protein 3)
- MKI67 (marker of proliferation Ki-67)
- YWHAB (tyrosine 3-monooxygenase/tryptophan 5-monooxygenase activation protein beta)
- ACTR3 (actin related protein 3)
- CTSB (cathepsin B)
